Organism: Mus musculus
Source: Enrichr library RummaGEO DrugPerturbations 2025
Set type: genes differentially expressed after treatment with a drug or compound
Resource: https://rummageo.com/

Up-regulated or higher (717):
Itprid2, Msl1, Supt16, Fignl2, Rab3gap2, Uhmk1, Chmp4b, Tnks2, Pcbp2, Icmt, Xpr1, Ddx21, Snx27, Sik3, Dnaaf9, Tmem131, Dot1l, Foxo4, Nlk, Acaca, Foxo3, Phc3, Setd1b, Samd1, Mark4,
Srbd1, Pum2, Kmt2b, Myrf, Ppard, Dpy19l4, Arrb1, Capn1, Fancm, Utp14a, Ccdc50, Acvr1, Rab35, Herc1, Zfp865, Acvr1b, Ern1, Usf2, Pank3, Trim28, Ino80d, Zfp385a, Zfp36l2, Col18a1, Pip4k2b,
Ptbp3, Rnf144b, Muc13, Abl1, Pofut1, Kdm5c, Phactr4, Vps13b, Dynll2, Ncoa6, Ino80, Mink1, Slc6a6, Yy1, Rapgef1, Dicer1, Flnb, Gabpb2, Rnf213, Ints1, Trim44, Dync1h1, Tsc1, Enc1, Nacc1,
Pds5a, Ppp6r2, Nt5dc3, Grk3, Utp20, Scrib, Ttyh3, Myef2, Rere, Yme1l1, Dnajc13, Eif4g1, Exoc4, Slc20a1, Myh9, Tmem245, Rreb1, Diaph3, Rgp1, Usp7, Dyrk1a, Hnrnpa0, Arid1a, Ccdc88b, Csnk2a2,
Acap2, Nfix, Zfp710, Anxa11, Hk2, Hnrnpul1, Nus1, Ogfod1, Cenpb, Atm, Meiosin, Hipk3, Hadha, Fbxo11, Mib1, Dock8, Mnt, Numa1, Ankrd17, Fbrs, Timmdc1, Zfp146, Tnfrsf14, Ralgapb, Ubtf,
Rhot2, Wdtc1, Ark2n, Ddx3x, Ppp1r12b, Sympk, Eif3a, Mdn1, Pogz, Efs, Med13l, Tep1, Gcn1, Tbc1d24, Fam168a, Tmbim6, Tbrg4, Rmnd5a, Hnrnpul2, Gatad2b, Kat6a, Zfyve9, Vps13d, Notch2, U2af2,
Cd2ap, Acsl4, Pigt, Setd2, Abca2, Taf15, Ube2o, Fn3krp, Suz12, Zfp609, Tulp4, Stag2, Septin2, Eif4g3, Chd8, Rpl28, Hsd17b11, Ppp6r3, Pigb, Chtf8, Mroh2a, B4galt5, Mtor, Pik3c2a, Helz2,
Taf1, Efemp1, Ubr4, Plxnd1, Zc3h18, Cpd, Ube4a, Cdc27, Zscan2, Atr, Smg1, Atxn1l, Mvb12b, Wdr82, Lrp5, Bak1, Rad23b, Mier1, Epc2, Eif4b, Urb1, Itpkb, Ace, Ercc2, Jade2,
Cd180, Fads6, Nfya, Cntf, Kif14, Atp13a3, Trpm7, Parp14, Nin, Nfatc2ip, Helz, Cic, Gstcd, Fxr1, Kpna6, Bcor, Cad, Pla2g3, Tlk2, Usp12, Huwe1, Camsap2, Ranbp2, Wdr26, Anks1,
Pdzd7, Bag6, Usp49, Bptf, Rnf150, Ddx6, Setd7, Atxn2l, Slc25a30, Wrn, Smarca4, Sec24a, Dennd4b, Ccng1, Trak2, Ago1, Chd4, Cdkn1b, Gas1, Rab5b, Lsm14b, Mta1, Hexim1, Col6a1, Zfp217,
Rad54l2, Arhgap32, Tbc1d8b, Zmiz1, Tmem259, Trim56, Patl1, Sap130, Kat6b, Setd1a, EIF2S3, Bltp3a, Fam120a, S100pbp, Gon4l, Bend3, Rab5c, Fgd3, Apc, Abhd2, Baz1b, Zfp219, Igfbp5, Zbtb34, Ap2b1,
Gnaq, Eef1a1, Fcna, Mdc1, Thap12, Bltp2, Klf16, Man1b1, Klc2, Snrnp200, Spsb4, Rtn4, Tab2, Invs, Nup188, Xrn1, Thrap3, Nnt, Kdm4a, Nek1, Rpia, Sprtn, Rps6ka3, Usp32, Agap2,
Zfp628, Cbl, Mbtps2, Midn, Tnrc18, Supt6, Atg2b, Selenot, Hcfc1, Washc1, Csk, Ccp110, Mbd6, Anapc1, Socs7, Brwd3, Prrc2b, Ctdsp1, Camk2g, Ankrd13b, Ptms, Pmepa1, Bcl9, Crim1, Med12,
Tmcc1, Fus, Ap4m1, Fem1b, Atp1a1, Atn1, Flna, Ctif, Ago2, Ubr3, Picalm, Nkrf, Aak1, Zbtb12, Pdcd11, St3gal1, Mical2, Scaf1, Sptan1, Fmo2, Cd248, Hnrnpa1, Sod1, Sec16a, Cert1,
Ncor2, Mmp19, ZNF395, Prdm10, Stk11, Tbc1d9, Smurf2, Med13, Rc3h1, Cramp1, Fat1, Usp45, Dusp3, Kidins220, Abl2, Lats1, Hsp90ab1, Clasp2, Raly, Eeig2, Ubr2, Ep300, Asic1, Ilf3, Smad3,
Pole, Trip12, Sin3a, R3hdm2, Fer1l5, Usp34, Maml1, Myof, Mpst, Zbtb33, Usp24, Tbc1d32, N4bp1, Mybl1, Ubqln2, Tns3, Bcorl1, Lonrf3, Zfp91, Mapk8, Ppp4r4, Zswim8, Cds2, Tram2, Ddx5,
Piezo1, Pfas, Mxd4, Cul7, Vamp5, Luc7l2, Eif4ebp2, Zgrf1, Mon2, Hirip3, Ddx23, Ahctf1, Pi4kb, Zmym3, Trappc10, Gan, Qser1, Ccdc6, Prr12, Heatr5a, Usf3, Qtman, Rpl15, Ireb2, Atxn7l3,
Gtf3c1, Prpf8, Srcap, Rap2c, Heatr1, Sfpq, Zfp526, Shank3, Atg2a, Aff4, Pi4ka, Rbl2, Pgm2l1, Alg10, Herc2, Wipf1, Usp48, Wdfy2, Kif3b, Homer1, Upf2, Ulbp1, Hnrnpa3, Ppp3cb, Ric1,
Tlr9, Rhou, Spred2, Mtcl2, Zfp598, Rbm45, Scyl2, Pcnx1, Fzd5, Ptpn23, Erf, Rnf20, Tcf20, Zscan26, Zmat3, Bicra, Heg1, Ccnk, Ikzf1, Tgfb1, Pelp1, Bcl2l2, Slc40a1, Cep350, Capns1,
Mrtfb, Aida, Psme4, 2900026A02Rik, Wnt2, Hyou1, Cul4b, Polr2a, Fam193a, Hectd1, Rpl10a, Cnot6l, Nup214, Foxk1, Parp4, Fam120c, Itsn2, Ung, Tmem94, Zmynd8, Map3k2, Elane, Bicral, Rbm33, Pim1,
Arfgef2, Brip1, Eda2r, Tecpr2, Ddx17, Dock7, Slc7a1, Paip1, Ankrd50, Erlec1, Sh3pxd2a, Zscan25, Hmbox1, Retreg3, Tpcn1, Dele1, Kif1c, Clock, Ppm1a, Atp11a, Kif2a, Nfkb1, Tcf12, Sp1, Kpnb1,
Strn, Lyl1, Tanc1, Abcb7, Brpf3, Slc9a1, Zfand3, Zfp142, Ep400, Arfgef1, Zc3h7b, Ago4, Pcm1, Epn1, Neurl4, Phf1, Anp32a, Tatdn2, Ehmt2, C2cd3, Hira, Kat2b, Actl6b, Tbc1d13, Npepps,
Tent4b, Zc3h4, Hipk1, Mob1b, Clip2, Maz, Cdc42bpb, Myo9b, ZNF236, Pkd1, Slc6a4, Lnpep, Marf1, Dennd4c, Dhx9, Ilrun, Stk24, Itpr3, Ksr1, Epx, Dop1a, Igf2r, Depdc5, Nod2, Klhl18,
Atp11c, Pde8a, Wasf2, Skic3, Slc36a4, Slco4c1, Wnk1, Zfp341, Raph1, Trrap, Marchf6, Ccdc85c, Mdfic, Notch1, Tnpo1, Loxl1, Eif2ak2, Diaph1, Pabpc4, Megf8, Ppp1r9b, Asah2, Ythdc2, Otud4, Slc8a1,
Med23, Atrn, Cdk8, Man2a1, Zbtb40, Itpripl2, Stxbp5, Cpsf7, Slmap, Fmnl2, Eef2, Nek9, Rptor, Iqsec1, Xpo4, Polq, Naf1, Cacng8, Sav1, Ubxn7, Ptpn12, Rpl7a, Mapkbp1, Ipo7, Hectd4,
Epg5, Lix1l, Cap1, Ecpas, Xiap, Mfn1, Dop1b, Tln1, Pafah1b1, Lbh, Ipo8, Usp9x, Senp5, Hivep1, Prrc2a, Ubr5, Chst11, Cbx5, Trim33, Wdr76, Setd5, Btbd7, Trim41, Vps13c, Ncoa2,
Nipal3, Gpatch2l, Phlpp2, Zbtb7b, Fryl, Prcc, Mki67, Rad21, Gse1, Atf5, Dlg1, Sipa1l1, Prkdc, Bmpr2, Sema7a, Phf3, Dmxl1, Scara3, Trak1, Pabpc1, Tnpo2, Wdfy1, Tial1, Dmkn, Senp3,
Crocc, Mllt6, Sun2, Rbm15, Kctd12, Dync1i2, Ralgapa2, Ylpm1, Smcr8, Actn1, Zbtb39, Dennd5a, Wipf2, Nlrp3, Cnot1, Hsf2, Acin1, Zzef1, Ankrd52, Nampt, Brd1, Rnase12, Ice1, Spg11, Tmem87a,
Atl3, Spen, Rprd2, Mbd5, Baz2a, Ppm1h, Ccny, Szt2, Ddi2, Arhgef7, Zfyve16, Slc25a36, Was, Birc6, Ube4b, Slc8a2, Rnf38

Down-regulated or lower (406):
Aamdc, Aamp, Abhd11, Abhd6, Acd, Acyp1, Adprs, Adrm1, Ak2, Aldh1a3, Alkbh3, Alkbh6, Alpk2, Alyref, Amn1, Anapc10, Ankrd39, Ankrd54, Apod, Arf4, Arfrp1, Arhgdib, Arl4a, Arrdc1, Aspscr1,
Atg101, Atox1, Atp5mk, Atp5pf, Atp6v0e, Atp6v1d, Atp6v1f, Aup1, Avpi1, B2m, B9d2, Banf1, Batf, Bccip, Bcl2l12, Bcl2l14, Borcs7, Brix1, Bud23, Cacna1s, Camta1, Ccdc184, Ccr8, Cd1d1, Cd40,
Cd48, Cd52, Cdk2ap2, Cdk5rap3, Cdk7, Cdk9, Cdkn2d, Cep20, Chchd7, Chrna1, Churc1, Ciao2b, Ciapin1, Cirbp, Clybl, Cnbp, Cnpy3, Cog8, Commd4, Commd7, Cope, Cops7a, Cox17, Cox20, Cox6b1,
Coxfa4, Creb3, Ctcfl, Cuta, Cxcl16, Cyb561d2, Cyb5r3, Cyc1, Czib, Dad1, Dcps, Dctn3, Dctn6, Dennd5b, Derl2, Diablo, Dmac2l, Dmap1, Dpcd, Dph5, Dpm1, Eed, Eef1akmt1, Emc4, Ewsr1,
Exoc3l4, Faap20, Fam174a, Fam177a, Fam89a, Fbxl6, Fcf1, Fibp, Flad1, Fos, Foxred1, Gabarapl2, Gemin7, Get4, Gin1, Gmfg, Gng5, Gps2, Gpx1, Gtf2a2, Gtf2b, H1f4, H2ac25, H3-3B, Haghl,
Hax1, Herpud1, Hes6, Hint2, Hmgcl, Hsd17b8, Htra2, Iah1, Idnk, Ier2, Ier3ip1, Ifngr2, Il15ra, Immp2l, Isca2, Iscu, ISOC2, Josd2, Jtb, Kdg4, Klf2, Krtcap2, Krtcap3, Lage3, Lamtor5,
Lbhd1, Limd2, Lin37, Lsm5, Lsm8, Maf1, Map1lc3b, Matk, Mcrip1, Mcts1, Mdh2, Med10, Med21, Med27, Med28, Med30, Med31, Mettl22, Mff, Mfng, Mien1, Mif, Miip, MMP23B, Mob2,
Mpc1, Mpc2, Mplkip, Mpnd, Mri1, Mrpl14, Mrpl22, Mrpl23, Mrpl27, Mrpl39, Mrpl4, Mrpl54, Mrpl55, Mrps14, Mrps16, Mrps18a, Mrps24, Mrps28, Mtfr1l, Mthfs, Mvb12a, Naa20, Naa38, Nbdy, Ndufa1,
Ndufa12, Ndufa13, Ndufa2, Ndufa3, Ndufa7, Ndufa9, Ndufaf7, Ndufb1, Ndufb2, Ndufb3, Ndufb8, Ndufc1, Ndufc2, Ndufs6, Ndufs7, Ndufs8, Ndufv3, Nfkbib, Nfu1, Nop10, Npffr1, Nr2c2ap, Nsmce1, Ntan1, Nudt17,
Nudt18, Nudt6, Nudt8, Oaz1, Ormdl2, Oser1, Ost4, Pabir1, Pard6a, Parl, Paxx, Pdzd11, Pet100, Pex16, Pex39, Pex7, Pfdn2, Pfn1, Pigbos1, Pin1, Pip4p1, Pole4, Polr2e, Polr2g, Polr2k,
Polr2l, Ppa2, Ppcs, Ppie, Ppp1r3g, Ppp4c, Prdx5, Procr, Prr13, Psma7, Psmb2, Psmb3, Psmb6, Psmd10, Psme2, Psmg2, Ptpn2, Pts, Pttg1, Puf60, Pycr2, R3hdm4, Rab4b, Rabepk, Rbis,
Rbm8a, Rbx1, Rce1, Rmdn1, Rnaseh1, Rnf181, Rnf220, Rnf5, Rogdi, Romo1, Rpain, Rpp21, Rps27a, Rrp36, Sap18, Scamp4, Sdhaf4, Sdr39u1, Sec11c, Sec22a, Selenok, Selenos, Sem1, Sertad3, Sft2d1,
Sh3gl1, Sin3b, Sirt7, Dda1, Slc25a19, Slc30a6, Slc66a1, Slc6a13, Lat2, Smim14, Smim22, Smim30, Smim8, Snrnp25, Snrnp27, Snrnp40, Snrpd3, Snw1, Socs1, Spag7, Srsf5, Srsf9, Ssbp1, Stap2, Stx5a,
Stx8, Sub1, Sumo1, Supt4a, Syngr2, Taf7, Tapbpl, Tbc1d10a, Tbc1d10c, Tbcc, Thap3, Timm13, Timm17a, Timm17b, Tlcd2, Tm2d1, Tm2d2, Tm2d3, Tm4sf5, Tmed4, Tmem126a, Tmem128, Tmem132c, Tmem134, Tmem138,
Tmem160, Tmem179b, Tmem192, Tmem222, Tmem243, Tmem254, Tmem256, Tmem258, Tmem59, Tnf, Tnfrsf4, Tnnc2, Tomm6, Tomm7, Tradd, Traf2, Trappc2, Trappc6a, Tsg101, Tspan13, Tspan31, Tspo, Ttc5, Tuba1a, Txndc17,
Tyw2, Tzmp1, U2af1l4, Uchl3, Unc50, Uqcc6, Uqcr10, Uqcr11, Uqcrb, Uxt, Vamp8, Vbp1, Vma12, Vps28, Vps29, Vps72, Washc3, Wbp1, Wdr74, Yif1a, Yif1b, Yju2, Yrdc, Zfand2b, Zfp414,
Zfp511, Zfpl1, Zmat5, ZNF688, Znrd2, Zswim7

Gene list: GSE253056 0 V 1 ERYTHROPOIETIN MOUSE
Study: GSE253056
